Gene list: bronchopulmonary dysplasia UMLS CUI-C0006287 human GSE8586 sample 918
Species: Homo sapiens
Database: Enrichr library Disease Perturbations from GEO
Study: GSE8586
Set type: genes differentially expressed in disease samples or models against controls
Resource: http://www.ncbi.nlm.nih.gov/geo/

Up-regulated or higher (236):
ACTA1, ADIPOR1, AHSA1, AHSP, ALAS2, ANXA1, ANXA2, AP2M1, ARF4, ARRDC3, ATP6V1G1, B2M, BAMBI, BASP1, BLVRB, BNIP3L, BPGM, BTF3, C3, CALM2, CANX, CAP2, CASQ2, CAT, CAV1,
CCN2, CCNDBP1, CCT2, CCT4, CHI3L1, CLIC4, CLK1, CLU, COL15A1, COL3A1, COL4A1, COL5A2, COLCA1, COTL1, CRYAB, CTHRC1, CXCL6, CXXC5, DARS1, DCAF12, DCAF6, DCN, DNAJA1, DSTN, DYNLL1,
EEF1B2, EGFL6, EIF2AK1, EIF4A2, ELN, F13A1, FBN1, FECH, FKBP4, FMOD, FTH1P5, FTL, GABARAP, GABARAPL2, GAPDH, GASK1B, GJA1, GLRX5, GNAS, GNG5, GUCY1A1, GUCY1B1, H19, H3P6, HBA1,
HBE1, HBG2, HBM, HLA-C, HNRNPA3, HNRNPH1, HNRNPK, HSP90AA1, HSP90AB1, HSP90B1, HSPA1A, HSPA1B, HSPA5, HSPA8, HSPD1, HSPH1, HUWE1, IFI30, IFI44L, IFITM2, IFITM3, IGF2, IGFBP3, IL33, IQGAP1,
ISG15, ITGAV, ITGB1, JAG1, KDELR2, KRT1, KRT18, LAMC1, LAPTM5, LASP1, LDHA, LDHB, LHFPL6, LITAF, LOC100505937, LOC100510649, LOC728061, LYZ, MANF, MEG8, MEST, MIMS2, MIR503, MKRN1, MN1,
MNDA, MPP1, MRPS6, MT-ATP6, MT-CO1, MT-CO2, MT-ND3, MT-ND4, MT-ND6, MTPN, MXI1, NACA, NCOA4, NOTCH2NLA, NSA2, OAT, OAZ1, OGN, OPHN1, P4HA1, PDCD10, PDIA6, PEG3, PKM, PLA2G2A,
PLN, PLOD2, PLS3, PPP1CB, PPP1R3C, PRDX1, PTGES3, PTPRO, RACK1, RASSF3, RBX1, RECK, RGS5, RHOA, RPL11, RPL17, RPL18AP3, RPL19, RPL23A, RPL26, RPL27A, RPL30, RPL31, RPL36A, RPL37A,
RPL38, RPL41, RPL6, RPL7A, RPL8, RPLP0, RPLP0P6, RPS11, RPS12, RPS13, RPS14, RPS15A, RPS17, RPS18, RPS2, RPS24, RPS27, RPS29, RPS3, RPS3A, RPS5, RPS8, RPS9, S100A10, S100A12,
S100A8, S100A9, SDC2, SDCBP, SELL, SERPINE2, SERPINH1, SF3B1, SH3BGRL, SIAH2, SLC25A39, SLC38A2, SLC5A3, SMOX, SNAI2, SNCA, SNX3, SOD1, STRADB, SYNPO2, TERF2IP, TFRC, TGFB3, TGM2, TIMP1,
TMA7, TNMD, TPT1, TUBA1C, UBB, UCP2, UHRF2, VCL, VIM, XPO1, YBX1

Down-regulated or lower (364):
TIMP2, DES, CCN1, RASL12, TUBA1B, COXFA4L2, CUX1, PKIG, LRRFIP1, COL6A2, PTMA, HSPB1, SOD3, RPL12, EPAS1, ANXA2P2, CBX6, IER2, GPX1, VWF, ANXA6, NDUFB9, CYFIP2, MAFK, KRT14,
SELENOM, RPL39, RAB23, RPL24, UBA52, NEXN, NXN, CCL20, COX6C, GBP1, WAC-AS1, MBNL1-AS1, SULT1E1, HSPB8, FLNC, JUNB, COL1A1, FSTL3, NBPF9, CARM1, KIAA0894, COL6A1, MIF, NUMBL, TGFB1I1,
STX17-AS1, KRT10, BCHE, TCEAL1, HMGN2, RBPMS2, TAX1BP3, TAGLN, LPP, ABLIM1, ITM2C, CAPNS1, KANK2, SIK1, PALLD, HOXC6, UQCRC1, RARRES2, TXNIP, RPL36, S100A6, EGR1, KCNMB1, CXCL2, ZCCHC24,
CHURC1, COL6A3, LOXL1, CIRBP, MT1X, BTG1, WFDC1, MAP1B, RABAC1, ADAMTS1, IGFBP4, MIR21, NAP1L1, HLA-A, TMEM176A, GDI1, NBPF1, PSME2, KLF4, TSC22D3, DPYSL3, MORF4L2, DENND5A, GLYR1, TGFBI,
VCAM1, OLFML3, LRRC37A2, EMILIN1, HILPDA, HBB, RTN4, LOC100505584, JUND, CD81, GARS1, CPXM2, UQCRFS1, CPE, MYL6, NFIC, PFN1, MCAM, TCEAL4, FN1, RETREG3, LAPTM4A, MFAP4, PTX3, PARM1,
KLF10, EEF1D, STUB1, PTMAP5, LTBP1, KRT17, MIR1244-3, EIF4H, PKD1P1, TCEAL3, RPS14P3, TNFAIP6, RPL36AL, RAB9B, PIP5K1C, TXNRD1, CALM1, JUN, MXRA7, RPS20, PPP1R12B, PHB2, TUBB, WSB1, RGS2,
GAS6, ABL1, EEF1A1, ACTA2, FKBP5, FBXL22, TPM2, GADD45B, TRIB1, ARPC2, ACTC1, NOP53, H3-3B, P4HB, RABGAP1, PALM2AKAP2, APP, RAB13, RPN2, MYOCD, NBPF15, ERRFI1, NIBAN1, PTGFRN, SCRG1,
CAMLG, NFKBIA, PEBP1, MTCH1, SMOC2, ZFP36, CALR, TGFBR1, SUMO2, TES, SERTAD1, TMEM158, ATP2B4, HSPG2, EIF3CL, IER5, MAFF, CRISPLD2, CXCL8, TUSC1, IL6, RPL34, IRF2BPL, ZNF580, MFAP5,
LAMP1, SYNM, DMPK, MT-CO3, NBPF10, ITM2B, TOMM7, KLF6, COL4A2, RPS4X, DUSP1, LOC286191, ALDOA, MT1E, IER3, COL5A1, EIF3D, MT2A, PACSIN2, EIF4A1, CHRDL2, LOC399491, CD99, RPL5, RPL4,
TNS1, EEF2, FOS, PEX14, MRFAP1, ITGA5, FBLN5, CEBPB, NACA4P, SEC16A, ZYX, RPSA, MYLK, MIR22HG, UBC, NFKBIZ, SHROOM3, CYB5R3, CCDC152, TNFAIP3, CCL2, COXFA4, COL18A1, SDC4, FXYD1,
PCDHGA9, FLNA, CEBPD, INHBA, SMTN, PXDN, INAFM1, TBCA, TUBA1A, TUBB6, TCF25, ITGB1BP2, RPS21, CNN1, CCDC3, VPS51, MT-ND2, LMOD1, MYADM, VKORC1, GLG1, SPARC, MYH9, MYL9, A2M,
KRT6A, LOC100506966, RTL8C, PPBP, ITGA7, HSPA2, C5orf46, ATF3, KRT5, MACF1, HIF1A, TUBB2B, TMSB10, TUBB4B, AEBP1, RPL23, CD63, MAGED1, ACTB, GPX3, MXRA5, RBPMS, CSRNP1, RPL27, PPP1R15A,
TENT5B, PDE4C, FOSB, CAVIN1, DDX39B, MT1HL1, CXCL1, RCN1, CFL1, NDUFS5, CSF3, MYH11, CSRP1, SKI, ACTN4, ASS1, ACTN1, COL1A2, TMEM258, MSN, CKB, TSC22D1, RNASEK, WASH3P, DDX5,
PRSS23, ADGRE5, BTG2, TNFAIP2, PPP1R14A, C11orf96, LRRC8A, SF3B4, NUAK1, DENND2B, TRIM28, CMBL, CCN3, LIMS2, ACTG1, ID3, MT1H, ACTG2, ID1, RNPS1, ANP32B, LGALS1, ZBTB16, THBS2, RPS15,
DDIT4, NNMT, COX6B1, P2RX1, CXCL14, ID4, IGF1R, CSRP2, SERPINE1, RHOB, NPIPA1, BGN, AMOTL2, ATF4
